# Entrectinib_NCI-H2122

Organism: Homo sapiens
Source: Harmonizome dataset Tahoe Therapeutics Tahoe 100M Perturbation Atlas
Set type: drug perturbation
Association: gene-drug perturbation associations by differential expression of gene following drug perturbation
Measurement: gene expression by RNA-seq

Entrectinib perturbation in NCI-H2122 cell line (Tahoe Therapeutics)

Increased expression (100):
TRIO, FMN1, PGK1, MYH9, COPA, HIF1A, EXT1, LUC7L3, NFIB, NPEPPS, ESYT2, EPS8, TNKS, RBM39, PUM2, ATP2B1, CTNNA1, PDPK1, ENAH, RHEB, PRELID2, GLG1, TOP2A, ROCK1, PALLD,
CTBP2, NAMPT, RAB18, LOC112694756, WDR45B, ZNF292, FUS, SERPINE2, RASAL2, ITCH, ANKRD17, AP1G1, ROCK2, DSCAM, CD44, ZFC3H1, RAP1B, PALM2AKAP2, PPP3R1, PPP3CA, LRRFIP2, MBNL2, HMGA2, ATP13A3, STRN3,
ZNF148, SEC31A, TLN1, KMT2C, ABI1, HELZ, CTTN, SQSTM1, TRPC4AP, RYBP, MEIS2, WDFY1, FNDC3B, TTC3, MORF4L2, FRMD4A, FUT8, GOLGA4, ETS1, HIVEP2, PJA2, PDE8A, TNPO3, FBXO34, GLS2,
MAP4K3, ECPAS, SUCO, QKI, POGZ, PAN3, AFF4, CSDE1, CLU, SCD, ANKRD11, MBOAT2, MCL1, MTDH, GARS1, CDC73, NUMB, HUWE1, HSP90AB1, RAD51B, ARID4B, COG5, NPM1, XPO1, USP3

Decreased expression (100):
- ERO1A (endoplasmic reticulum oxidoreductase 1 alpha)
- FTL (ferritin light chain)
- MYO1E (myosin IE)
- TMSB10 (thymosin beta 10)
- KRT17 (keratin 17)
- SEMA3C (semaphorin 3C)
- VIM (vimentin)
- MUC16 (mucin 16, cell surface associated)
- PITPNC1 (phosphatidylinositol transfer protein cytoplasmic 1)
- STAT6 (signal transducer and activator of transcription 6)
- RPS8 (ribosomal protein S8)
- RPL35A (ribosomal protein L35a)
- ACTG1 (actin gamma 1)
- LAMB3 (laminin subunit beta 3)
- RPLP0 (ribosomal protein lateral stalk subunit P0)
- RPS16 (ribosomal protein S16)
- BACE2 (beta-secretase 2)
- POTEF (POTE ankyrin domain family member F)
- RPL26 (ribosomal protein L26)
- SVIL (supervillin)
- TJP1 (tight junction protein 1)
- ERBIN (erbb2 interacting protein)
- HSP90AA1 (heat shock protein 90 alpha family class A member 1)
- SERPINE1 (serpin family E member 1)
- ATOSA (atos homolog A)
- CD55 (CD55 molecule (Cromer blood group))
- TM4SF1 (transmembrane 4 L six family member 1)
- ASPH (aspartate beta-hydroxylase)
- TPT1 (tumor protein, translationally-controlled 1)
- S100A6 (S100 calcium binding protein A6)
- B2M (beta-2-microglobulin)
- RPS6 (ribosomal protein S6)
- USP34 (ubiquitin specific peptidase 34)
- LMO7 (LIM domain 7)
- S100A9 (S100 calcium binding protein A9)
- RPLP2 (ribosomal protein lateral stalk subunit P2)
- CAPN2 (calpain 2)
- ANXA2 (annexin A2)
- DSPP (dentin sialophosphoprotein)
- PTMA (prothymosin alpha)
- CEACAM5 (CEA cell adhesion molecule 5)
- CEMIP (cell migration inducing hyaluronidase 1)
- RPL23 (ribosomal protein L23)
- IGFBP3 (insulin like growth factor binding protein 3)
- EIF1 (eukaryotic translation initiation factor 1)
- HSP90B1 (heat shock protein 90 beta family member 1)
- LAMC2 (laminin subunit gamma 2)
- PKM (pyruvate kinase M1/2)
- DOCK4 (dedicator of cytokinesis 4)
- RPS17 (ribosomal protein S17)
- EFNA5 (ephrin A5)
- RPL19 (ribosomal protein L19)
- TPM4 (tropomyosin 4)
- DLG1 (discs large MAGUK scaffold protein 1)
- SIPA1L3 (signal induced proliferation associated 1 like 3)
- SAMD4A (sterile alpha motif domain containing 4A)
- AGAP1 (ArfGAP with GTPase domain, ankyrin repeat and PH domain 1)
- GRB10 (growth factor receptor bound protein 10)
- UBC (ubiquitin C)
- ATP2C2 (ATPase secretory pathway Ca2+ transporting 2)
- RPL31 (ribosomal protein L31)
- RPL15 (ribosomal protein L15)
- ERC2 (ELKS/RAB6-interacting/CAST family member 2)
- INPP4B (inositol polyphosphate-4-phosphatase type II B)
- GNAS (GNAS complex locus)
- PTPRM (protein tyrosine phosphatase receptor type M)
- RPL36 (ribosomal protein L36)
- RPL34 (ribosomal protein L34)
- RPL28 (ribosomal protein L28)
- RPS27A (ribosomal protein S27a)
- RPS24 (ribosomal protein S24)
- WASF2 (WASP family member 2)
- RPS12 (ribosomal protein S12)
- RACK1 (receptor for activated C kinase 1)
- CD2AP (CD2 associated protein)
- RPS23 (ribosomal protein S23)
- RPS25 (ribosomal protein S25)
- CSTB (cystatin B)
- MBD5 (methyl-CpG binding domain protein 5)
- RPS11 (ribosomal protein S11)
- RPL37A (ribosomal protein L37a)
- BPTF (bromodomain PHD finger transcription factor)
- F3 (coagulation factor III, tissue factor)
- KYNU (kynureninase)
- GAPDH (glyceraldehyde-3-phosphate dehydrogenase)
- RRBP1 (ribosome binding protein 1)
- PARD3 (par-3 family cell polarity regulator)
- TXNRD1 (thioredoxin reductase 1)
- MXD1 (MAX dimerization protein 1)
- ABHD17C (abhydrolase domain containing 17C, depalmitoylase)
- RPS3 (ribosomal protein S3)
- RPL37 (ribosomal protein L37)
- DCBLD2 (discoidin, CUB and LCCL domain containing 2)
- MAP4K4 (mitogen-activated protein kinase kinase kinase kinase 4)
- TAX1BP1 (Tax1 binding protein 1)
- RPS19 (ribosomal protein S19)
- BCAR3 (BCAR3 adaptor protein, NSP family member)
- RAB10 (RAB10, member RAS oncogene family)
- PDE4D (phosphodiesterase 4D)
- C6orf132 (chromosome 6 open reading frame 132)
